Experiment: ESRRA KO MOUSE GSE8106 CREEDSID GENE 2613 UP
Species: Mus musculus (genes given as human orthologs)
Database: ChEA3 benchmark signatures
Content: genes that go up after a single transcription factor is knocked out, knocked down or overexpressed (GEO study)

Genes (247):
ABCA4, ACAA2, ACADL, ACOT13, ACSL1, ACTA1, ADCY3, ADSS1, AHCYL1, AK1, ANKRD1, ANXA6, APIP, ARL2BP, ARL6IP5, ART3, ATP1A1, ATP5F1E, ATP5IF1, ATP5PO, B2M, BAG2, BAG3, BCKDHA, BRI3,
BTF3, CAPNS1, CAVIN2, CCT7, CDC37, CDH5, CEBPB, CHD4, CKMT2, CLU, COA3, COL4A1, COL4A2, COMT, COQ10A, COX17, COX6A2, COX7A1, COX7A2, COX7A2L, COX8BP, CPT2, CRIP2, CSRP3, CTSF,
CYSTM1, DBI, DDIT4, DMPK, DNAAF10, DSCAML1, DSP, DYNC1H1, DYNLL2, ECH1, ECHS1, ECI1, EEF1A2, EFNB3, ESRRA, ETFB, ETFDH, ETHE1, EWSR1, FABP3, FASTK, FHL1, FHL2, FKBP4, FOXO4,
GABARAPL1, GFER, GGA2, GLO1, GNG5, GSTK1, GSTO1, GUK1, H2AC16, HADH, HADHB, HCFC1R1, HERPUD1, HIGD2A, HIP1R, HK2, HOPX, HRC, HSD17B10, HSD17B4, HSDL2, HSP90AA1, HSP90AB1, HSP90B1, HSPA5,
HSPA9, HSPB8, HSPD1, HTRA1, IDH2, IFITM3, IGKJ1, ISCA2, ITM2B, ITPKB, IVD, IVNS1ABP, KDELR1, LAMTOR3, LCLAT1, LDB3, LGALS1, LMO7, LONP2, LRPPRC, LSM3, LY6E, MAP1LC3A, MAT2A, MB,
MCFD2, MKNK2, MPC2, MRPL18, MRPL28, MRPL30, MRPL34, MRPS14, MRPS17, MRPS34, MYBPC3, MYH6, MYL12B, MYL3, MYZAP, NCKAP1, NDRG2, NDUFA3, NDUFA5, NDUFA7, NDUFAB1, NDUFB10, NDUFB11, NDUFB2, NDUFB3,
NDUFB7, NDUFB8, NDUFS1, NDUFS2, NDUFS3, NDUFS5, NEK7, NKIRAS1, NNT, NOP10, NPPB, NRAP, NRP1, NSA2, OGA, OXCT1, PARK7, PDCD5, PDHA1, PDRG1, PFKM, PGM2, PHYH, PIM3, PLBD1,
PLEKHB2, PNPLA2, POLR2L, POMP, PRDX1, PRDX5, PSAP, PSME1, PTP4A1, PTP4A3, PXMP2, PYGM, RCAN1, RHOB, ROMO1, RPL13, RPL19, RPL22L1, RPL28, RPL34, RPL36, RPS10, RPS15A, RPS2, RPS23,
RPS3, RPS6KA2, RPS7, RRAD, RSRP1, SARAF, SCP2, SEPTIN7, SERINC3, SGCA, SLC12A7, SLC25A20, SLC25A4, SLC6A6, SLMAP, SMYD1, SOD1, SRPK3, STOML2, SUCLA2, SUCLG1, SUN2, TEF, TIMM13, TIMM23,
TLE5, TMEM160, TMEM171, TNNC1, TNNI3, TNNT2, TPT1, TRADD, TRAPPC2L, TUBA8, TXN2, UBE2R2, UCK2, UQCRB, UQCRC1, UQCRH, UQCRQ, USP5, WDR1, XIRP1, XPR1, ZFAND6
